Organism: Homo sapiens
Source: Enrichr library HDSigDB Human 2021
Set type: gene signatures collected for Huntington's disease research
Resource: https://www.hdinhd.org/

Genes (68):
ADD1, ANK1, AP3B2, ARHGAP26, ARHGAP32, ARHGAP5, ARHGEF33, ATL2, ATP2A2, ATP2B2, ATP5F1C, ATP5MF, BSN, CACNA1A, CACNA1B, CAMSAP2, CASKIN1, CCAR1, CLINT1, DBN1, DGKZ, DNAJA2, EML1, GRID2IP, GRIN1,
HACD2, IL1RAP, INPP4A, INPP5J, IQSEC1, ITPKA, JPH2, JPH3, JPH4, KCNMA1, KIAA1217, KIAA1549L, MAP7D1, MPRIP, MYH10, MYH11, MYH9, NTM, PCLO, PITPNM1, PLCB4, PLEC, PLP1, PRKCE, RANBP3,
RPH3A, RPS6KA5, SHANK1, SHANK2, SMARCA5, SORBS2, SPATS2L, SPEG, SPRED1, SPTB, SPTBN2, SRCIN1, SYT7, TFIP11, TRAPPC8, TRIO, TSGA10, TUBA4A

Gene set: Insoluble Proteins Decreased In Cerebellum Of 8 Wk R6/2 Mice Vs WT PMID29166617
Study: PMID:29166617
